# CPC006 NCIH596 6H-elesclomol-10.0

Organism: Homo sapiens
Source: Enrichr library LINCS L1000 Chem Pert
Set type: genes differentially expressed after treatment with a drug or compound
Resource: https://clue.io/

Up-regulated or higher (109):
- EPS8 (EGFR pathway substrate 8, signaling adaptor)
- RFPL2 (ret finger protein like 2)
- WASHC3 (WASH complex subunit 3)
- IFNA14 (interferon alpha 14)
- RARB (retinoic acid receptor beta)
- UBE2C (ubiquitin conjugating enzyme E2 C)
- PRX (periaxin)
- GTF2H2B (general transcription factor IIH subunit 2B (pseudogene))
- NUSAP1 (nucleolar and spindle associated protein 1)
- APBA1 (amyloid beta precursor protein binding family A member 1)
- CTRB2 (chymotrypsinogen B2)
- DMWD (DM1 locus, WD repeat containing)
- BHLHE40 (basic helix-loop-helix family member e40)
- CD40 (CD40 molecule)
- GNRHR (gonadotropin releasing hormone receptor)
- ATP6V0E1 (ATPase H+ transporting V0 subunit e1)
- PNLIPRP2 (pancreatic lipase related protein 2 (gene/pseudogene))
- AQP9 (aquaporin 9)
- ITCH (itchy E3 ubiquitin protein ligase)
- ABCA6 (ATP binding cassette subfamily A member 6)
- DPF2 (double PHD fingers 2)
- AKAP8L (A-kinase anchoring protein 8 like)
- ITGA2B (integrin subunit alpha 2b)
- PMP22 (peripheral myelin protein 22)
- PPAN (peter pan homolog)
- ITGB3 (integrin subunit beta 3)
- PTK2B (protein tyrosine kinase 2 beta)
- ITSN1 (intersectin 1)
- KHDRBS3 (KH RNA binding domain containing, signal transduction associated 3)
- HDGFL3 (HDGF like 3)
- ADRA1A (adrenoceptor alpha 1A)
- PMPCA (peptidase, mitochondrial processing subunit alpha)
- PODNL1 (podocan like 1)
- RHOV (ras homolog family member V)
- C5 (complement C5)
- WFS1 (wolframin ER transmembrane glycoprotein)
- XK (X-linked Kx blood group antigen, Kell and VPS13A binding protein)
- SPICE1 (spindle and centriole associated protein 1)
- ST3GAL6 (ST3 beta-galactoside alpha-2,3-sialyltransferase 6)
- KIF5C (kinesin family member 5C)
- KAT7 (lysine acetyltransferase 7)
- NREP (neuronal regeneration related protein)
- RFX1 (regulatory factor X1)
- NPBWR2 (neuropeptides B and W receptor 2)
- FAM135A (family with sequence similarity 135 member A)
- RB1 (RB transcriptional corepressor 1)
- EPOR (erythropoietin receptor)
- SIGLEC8 (sialic acid binding Ig like lectin 8)
- FN1 (fibronectin 1)
- SERPINB13 (serpin family B member 13)
- LHCGR (luteinizing hormone/choriogonadotropin receptor)
- DDX60 (DExD/H-box helicase 60)
- HSP90B1 (heat shock protein 90 beta family member 1)
- ZNF768 (zinc finger protein 768)
- TRPM3 (transient receptor potential cation channel subfamily M member 3)
- FAM234B (family with sequence similarity 234 member B)
- BMP10 (bone morphogenetic protein 10)
- UBQLN2 (ubiquilin 2)
- NQO2 (N-ribosyldihydronicotinamide:quinone dehydrogenase 2)
- DNAJB4 (DnaJ heat shock protein family (Hsp40) member B4)
- CORO1A (coronin 1A)
- NTRK2 (neurotrophic receptor tyrosine kinase 2)
- ATN1 (atrophin 1)
- BMP15 (bone morphogenetic protein 15)
- ARIH1 (ariadne RBR E3 ubiquitin protein ligase 1)
- BSPRY (B-box and SPRY domain containing)
- NALF2 (NALCN channel auxiliary factor 2)
- MELK (maternal embryonic leucine zipper kinase)
- GAR1 (GAR1 ribonucleoprotein)
- NR3C2 (nuclear receptor subfamily 3 group C member 2)
- TADA3 (transcriptional adaptor 3)
- NPM1 (nucleophosmin 1)
- NUBP2 (NUBP iron-sulfur cluster assembly factor 2, cytosolic)
- ITGA5 (integrin subunit alpha 5)
- KCNF1 (potassium voltage-gated channel modifier subfamily F member 1)
- KNL1 (kinetochore scaffold 1)
- TMEM230 (transmembrane protein 230)
- EVL (Enah/Vasp-like)
- CDC14B (cell division cycle 14B)
- ENPP1 (ectonucleotide pyrophosphatase/phosphodiesterase 1)
- BTNL2 (butyrophilin like 2)
- ATXN10 (ataxin 10)
- ADAM10 (ADAM metallopeptidase domain 10)
- PHGDH (phosphoglycerate dehydrogenase)
- P4HA2 (prolyl 4-hydroxylase subunit alpha 2)
- ABCA5 (ATP binding cassette subfamily A member 5)
- ETF1 (eukaryotic translation termination factor 1)
- GABRA3 (gamma-aminobutyric acid type A receptor subunit alpha3)
- PRY (PTPN13 like Y-linked)
- MNAT1 (MNAT1 component of CDK activating kinase)
- ODR4 (odr-4 GPCR localization factor homolog)
- KCNK7 (potassium two pore domain channel subfamily K member 7)
- EPB41L1 (erythrocyte membrane protein band 4.1 like 1)
- IL17RC (interleukin 17 receptor C)
- PSMA7 (proteasome 20S subunit alpha 7)
- AGO2 (argonaute RISC catalytic component 2)
- DICER1 (dicer 1, ribonuclease III)
- EMC7 (ER membrane protein complex subunit 7)
- EEF1D (eukaryotic translation elongation factor 1 delta)
- MIS18A (MIS18 kinetochore protein A)
- PLCB3 (phospholipase C beta 3)
- MAU2 (MAU2 sister chromatid cohesion factor)
- ZNF586 (zinc finger protein 586)
- ITGA6 (integrin subunit alpha 6)
- DMAC2 (distal membrane arm assembly component 2)
- TAF4 (TATA-box binding protein associated factor 4)
- EI24 (EI24 autophagy associated transmembrane protein)
- HGD (homogentisate 1,2-dioxygenase)
- NR2F6 (nuclear receptor subfamily 2 group F member 6)

Down-regulated or lower (68):
METTL4, RBCK1, RPAP1, ADRA2A, P2RY14, ADAM2, DCAF11, DHRS9, NOC2L, MTERF3, BMP3, ABCC8, NRF1, ASAP2, B4GALT7, IGF2R, KCND3, POP4, GRB7, FDFT1, COMT, CD33, P2RY2, ACSBG1, PUM2,
USP14, MKNK1, GNRHR, CDT1, CCNL2, PSMG1, RNMT, SUGCT, FERMT2, ELSPBP1, ABCF3, NT5C, JMJD6, LOC100170939, ALDH6A1, ID2, CDKN1A, BLCAP, ENTPD4, CCR2, ATF7IP, CENPM, BLK, COPB2, RAC2,
CASP2, PFKL, STX4, ARHGEF17, ABCC6, APOE, EFNA4, BLMH, AKT1, IDH3A, CYFIP2, MAGI1, TNF, ACO2, CDKN2D, BCAT1, CDKN1C, GFPT1
